Organism: Homo sapiens
Source: Harmonizome dataset NIBR DRUG-seq U2OS MoA Box Gene Expression Profiles
Set type: drug perturbation
Association: gene-drug perturbation associations by differential expression of gene following drug perturbation
Measurement: gene expression by RNA-seq

Increased expression (1):
RPL37A

Decreased expression (1):
- PRELID3B (PRELI domain containing 3B)

Set: AE-26-JY57_10uM
Dose=10uM, 1-Methanesulfonyl-N-(5-phenyl-2-pyrazinyl)spiro[indoline-3,4'-piperidine]-1'-carboxamide, Neuropeptide Y5 (NPY Y5) Antagonists targeting NPY5R (Novartis, 12108781)
Link: https://pubchem.ncbi.nlm.nih.gov/compound/12108781
